Gene set: TMOD3_KO_GDS4827_39_mouse_fetal liver
Species: Mus musculus (genes given as human orthologs)
Database: Harmonizome dataset GEO Signatures of Differentially Expressed Genes for Gene Perturbations
Study: GDS4827
Link: http://www.ncbi.nlm.nih.gov/geo/query/acc.cgi?acc=GDS4827
Set type: gene perturbation
Association: gene-gene associations by differential expression of gene A following perturbation of gene B
Measurement: gene expression by microarray

Increased expression (307):
ABCD1 ACAT1 ACOT9 ADGRV1 AGBL4 AHSG AK2 AKAP7 ALDOB ALG14 ALK ANGPTL3 APOA1 APOF APOH ARHGDIA ARHGDIB ARHGEF40 ARL13A ARL6IP6 ARMC3 ARPC5 B3GALT1 B3GAT1 BBS7
BCHE BHMT BIVM BOLA1 C8B CACNA2D3 CAMK2B CAMSAP2 CAPN7 CASP7 CCDC90B CCNB1IP1 CCNYL1 CD302 CD53 CDC42EP3 CENPL CENPQ CHEK1 CHML CHRNA10 CINP CKAP2L CLEC18B CLIC4
CMTM7 COL23A1 COPS6 CRBN CSTF1 CTDNEP1 CTSH CUZD1 CYB5R4 CYP2C8 DCBLD1 DCTN6 DDX52 DEPDC1 DGAT1 DGAT2 DNAI7 DNAJC10 DNAJC19 DNMT3L DSCC1 DSN1 DYRK3 DZIP1 E2F6
EFHC1 EIF2AK1 EIF6 EML5 EXOC2 EXOSC8 EXOSC9 F10 F13B FABP2 FADS3 FAM111A FAM78A FBXO8 FCER1G FECH FGF21 FH FMO5 FSHB FUCA2 FYB1 GABRA3 GAPVD1 GBP2
GC GEN1 GINS4 GMFB GOLPH3L GPR135 GPR65 GPS2 GTPBP10 H2AC7 H2AZ1 H2BC15 H2BC3 HACD2 HBE1 HCRTR1 HDHD5 HMGA1 HMGXB4 HPD HPGD HSD17B2 HSPA1L IDE IGFBP2
INSYN2B INTS12 ISG15 IWS1 KCTD13 KDM6A KHK KYNU LACC1 LANCL2 LGALS9B LMBRD2 LPCAT1 LRP11 LRRC55 LRRCC1 LSM2 LY96 LZTFL1 MAGOH MAPKAP1 MASTL MCM2 MED6 MGST3
MIER3 MNS1 MOCS2 MOSPD1 MPP1 MRPL1 MRPL22 MRPL50 MRPL55 MRPS18A MRPS22 MRPS33 MSL2 MTIF2 MYCBP NDFIP1 NDUFB4 NDUFB8 NECTIN1 NEDD8 NET1 NFASC NFKBIL1 NHERF2 NOL7
NXPE2 OR1I1 OR2L2 OR9A2 ORC2 ORMDL1 OSBPL5 OSGEPL1 OTC PAPSS1 PAQR3 PCDH18 PCLAF PDCD5 PDCD6 PHYH PIGQ PIK3R1 PKD1L2 PKIG PKP2 PLXNB2 PML PMS1 POLE3
POLR1F POLR2B POLR2J POLR3E PPA2 PPIH PPIP5K1 PPP1CA PRDM11 PRIM1 PRR18 PRSS22 PRSS33 PSMA2 PTCD2 PTCHD3 PTGER3 PTS RAB27B RABIF RAP1A RBMX2 RGN RIOK2 RNASEH2B
RNF168 ROBO3 RP2 RPA3 RPF1 RPS29 RRM1 SAMD9L SANBR SAP18 SECISBP2 SELENOV SENP8 SERPINA1 SERTAD3 SF3B6 SFMBT1 SHCBP1 SHMT2 SIRT1 SLC43A1 SLC43A2 SMAD4 SMARCAD1 SMC6
SMOC2 SNAPC5 SNF8 SNRPD3 SNX7 SPA17 SPIC STARD9 SULT2A1 SYT14 TAS2R60 TATDN2 TCEAL5 TCP11L2 TEX9 TFG TMEM167B TMEM237 TMEM47 TMF1 TMOD3 TMTC3 TMX2 TPST1 TRAF4
TRAK2 TRAPPC2 TRAPPC9 TREML2 TRIM10 TRIM37 TRIM56 TRIM65 TSLP TTK TUBG1 UACA UBA5 UBE2E3 UBXN2B UGT2B10 UROC1 USP38 UTP18 VAMP5 VILL VTN WDR82 XPNPEP1 XPO7
XTBD1 YARS2 ZCCHC3 ZFHX4 ZMAT2 ZNF638 ZNF799

Decreased expression (169):
PGK1, LRRC20, SERPINB5, AURKB, ADGRG2, OR2B6, DNAJB9, VEGFA, HIGD1A, ADO, PLK2, TUBD1, EGLN3, IL9, GTF2H3, NIFK, SP2, RAD21, SLC25A43, MEST, SH3RF3, ZBTB10, LTB4R, GARIN4, NHSL3,
OSBPL7, KCNK9, CAPRIN1, MAP3K6, CDH6, NKX2-5, RPS11, LSMEM1, MRPL12, SLC51B, GOLT1A, KIAA0319L, CD63, DDX3Y, FAM162A, HBZ, CXCL10, ERO1A, BBS5, RPS14, FGF16, FARSA, ITGAV, C1QL4, COX7A2L,
ZYG11A, STRBP, SHE, EEF1E1, ADM, CASP9, ALS2CL, SRP72, UNK, SCN3A, HES2, ERICH1, POSTN, TMPRSS15, TMEM79, SPATA25, ZBBX, MAST4, PITHD1, MGLL, SEPTIN10, GALNTL5, VLDLR, SYNGR2, TLR1,
RPS28, RICTOR, HBG2, CKAP4, DNAJC28, GABRB3, AKIRIN2, BRDT, HMOX1, STIM2, ALDOA, RPL10A, IQSEC1, TERF2IP, KIRREL1, ARMCX1, SS18L2, OTUD7A, ADAMTS8, BRWD3, NAT8, GPI, OGA, SEMA4F, DPEP2,
TMEM127, NAMPT, IFFO2, SULT2B1, EYA4, CASP2, ASB11, PDZK1, PGPEP1, FTL, CLCA4, MIF, FABP4, PSMB2, EIF4B, ESPL1, DLST, FNDC5, OR52N1, NDUFA3, BNIP3, TRAP1, SHISA9, TLL2, FBXL8,
ESPNL, ROBO2, USP49, MEGF8, CMSS1, MTHFD2, PPP1R12A, PRMT7, POU3F4, PLOD2, ATP8B2, TBCD, ANKRD28, RAB2B, OR2M5, BRK1, IGFBP1, OSCAR, TALDO1, CD48, ITPKC, AKT1S1, BMPER, ACSF3, PEG10,
HPX, WIPF1, EHHADH, LMO7, TTLL1, VARS1, EGLN1, NUP210L, FAM107A, WFDC1, TMEM116, FAM227A, ZAN, ICA1L, TIMP1, OR5L2, LUM, CAPZA2, OR11H6
